Gene set: BRD-A47816767_-666_MCF7_6.0_h_10.0_um
Species: Homo sapiens
Database: Harmonizome dataset LINCS L1000 CMAP Signatures of Differentially Expressed Genes for Small Molecules
Set type: small molecule perturbation
Association: gene-small molecule associations by differential expression of gene following small molecule perturbation
Measurement: gene expression by L1000 assay

Increased expression (94):
- 1060P11.3
- ABCB6 (ATP binding cassette subfamily B member 6 (LAN blood group))
- ABHD4 (abhydrolase domain containing 4, N-acyl phospholipase B)
- ADM (adrenomedullin)
- AK4 (adenylate kinase 4)
- AKR1B10 (aldo-keto reductase family 1 member B10)
- AKR1C1 (aldo-keto reductase family 1 member C1)
- AKR1C3 (aldo-keto reductase family 1 member C3)
- ALDOC (aldolase, fructose-bisphosphate C)
- ASNS (asparagine synthetase (glutamine-hydrolyzing))
- ATF3 (activating transcription factor 3)
- BHLHE40 (basic helix-loop-helix family member e40)
- BNIP3 (BCL2 interacting protein 3)
- BNIP3L (BCL2 interacting protein 3 like)
- CFD (complement factor D)
- CHAC1 (ChaC glutathione specific gamma-glutamylcyclotransferase 1)
- CKB (creatine kinase B)
- CLU (clusterin)
- COL6A2 (collagen type VI alpha 2 chain)
- COMP (cartilage oligomeric matrix protein)
- COXFA4L2 (cytochrome c oxidase hypoxia associated subunit FA4L2)
- CPA3 (carboxypeptidase A3)
- CRYAB (crystallin alpha B)
- CTH (cystathionine gamma-lyase)
- CXCL8 (C-X-C motif chemokine ligand 8)
- DDIT3 (DNA damage inducible transcript 3)
- DDIT4 (DNA damage inducible transcript 4)
- DNAJB1 (DnaJ heat shock protein family (Hsp40) member B1)
- DNAJB2 (DnaJ heat shock protein family (Hsp40) member B2)
- DNAJB4 (DnaJ heat shock protein family (Hsp40) member B4)
- DPYSL3 (dihydropyrimidinase like 3)
- DUSP3 (dual specificity phosphatase 3)
- DUSP5 (dual specificity phosphatase 5)
- EGLN3 (egl-9 family hypoxia inducible factor 3)
- FAM162A (family with sequence similarity 162 member A)
- FN1 (fibronectin 1)
- FOSL1 (FOS like 1, AP-1 transcription factor subunit)
- FOSL2 (FOS like 2, AP-1 transcription factor subunit)
- GABARAPL1 (GABA type A receptor associated protein like 1)
- GADD45B (growth arrest and DNA damage inducible beta)
- GATM (glycine amidinotransferase)
- GBE1 (1,4-alpha-glucan branching enzyme 1)
- GLRX (glutaredoxin)
- GPX2 (glutathione peroxidase 2)
- GSTM3 (glutathione S-transferase mu 3)
- HERPUD1 (homocysteine inducible ER protein with ubiquitin like domain 1)
- HK2 (hexokinase 2)
- HMGCS1 (3-hydroxy-3-methylglutaryl-CoA synthase 1)
- HMOX1 (heme oxygenase 1)
- HSPA1A (heat shock protein family A (Hsp70) member 1A)
- HSPA6 (heat shock protein family A (Hsp70) member 6)
- ID1 (inhibitor of DNA binding 1)
- IFI27 (interferon alpha inducible protein 27)
- INSIG1 (insulin induced gene 1)
- JUN (Jun proto-oncogene, AP-1 transcription factor subunit)
- KDM3A (lysine demethylase 3A)
- KLF10 (KLF transcription factor 10)
- LOXL2 (lysyl oxidase like 2)
- MAFF (MAF bZIP transcription factor F)
- MT1F (metallothionein 1F)
- MT1HL1 (metallothionein 1H like 1)
- MT1M (metallothionein 1M)
- MT1X (metallothionein 1X)
- MXI1 (MAX interactor 1, dimerization protein)
- NAMPT (nicotinamide phosphoribosyltransferase)
- NDRG1 (N-myc downstream regulated 1)
- NEAT1 (nuclear paraspeckle assembly transcript 1)
- NFIL3 (nuclear factor, interleukin 3 regulated)
- NRIP3 (nuclear receptor interacting protein 3)
- P4HA1 (prolyl 4-hydroxylase subunit alpha 1)
- P4HA2 (prolyl 4-hydroxylase subunit alpha 2)
- PDE4D (phosphodiesterase 4D)
- PGK1 (phosphoglycerate kinase 1)
- PGM1 (phosphoglucomutase 1)
- PIR (pirin)
- PPP1R15A (protein phosphatase 1 regulatory subunit 15A)
- PRKACB (protein kinase cAMP-activated catalytic subunit beta)
- PRUNE2 (prune homolog 2 with BCH domain)
- PTP4A1 (protein tyrosine phosphatase 4A1)
- RHOB (ras homolog family member B)
- RIOK3 (RIO kinase 3)
- RNASE1 (ribonuclease A family member 1, pancreatic)
- S100P (S100 calcium binding protein P)
- SCG5 (secretogranin V)
- SIK1 (salt inducible kinase 1)
- SLC16A3 (solute carrier family 16 member 3)
- SLC2A3 (solute carrier family 2 member 3)
- SLC6A8 (solute carrier family 6 member 8)
- SLC7A11 (solute carrier family 7 member 11)
- SPAG4 (sperm associated antigen 4)
- TGFBI (transforming growth factor beta induced)
- TSC22D3 (TSC22 domain family member 3)
- UPP1 (uridine phosphorylase 1)
- VEGFA (vascular endothelial growth factor A)

Decreased expression (34):
ESR1, SERPINA3, UCP2, SCGB2A2, GRIA2, SMARCA1, MREG, IRS1, CYP1B1, SPDEF, RRS1, CRISP3, CSTA, TACSTD2, TNC, TRPS1, FBP1, APOA2, SLC39A6, FARP1, WEE1, HNMT, LTF, CRYBG1, TFF1,
TBC1D4, GATA3, APLP2, KRT15, RARRES1, KRT14, PDLIM5, SLC11A2, SCGB1D2
